Set: TRAF6
Species: Homo sapiens
Database: Harmonizome dataset LINCS L1000 CMAP CRISPR Knockout Consensus Signatures
Description: TNF receptor-associated factor 6, E3 ubiquitin protein ligase. The protein encoded by this gene is a member of the TNF receptor associated factor (TRAF) protein family. TRAF proteins are associated with, and mediate signal transduction from, members of the TNF receptor superfamily. This protein mediates signaling from members of the TNF receptor superfamily as well as the Toll/IL-1 family. Signals from receptors such as CD40, TNFSF11/RANCE and IL-1 have been shown to be mediated by this protein. This protein also interacts with various protein kinases including IRAK1/IRAK, SRC and PKCzeta, which provides a link between distinct signaling pathways. This protein functions as a signal transducer in the NF-kappaB pathway that activates IkappaB kinase (IKK) in response to proinflammatory cytokines. The interaction of this protein with UBE2N/UBC13, and UBE2V1/UEV1A, which are ubiquitin conjugating enzymes catalyzing the formation of polyubiquitin chains, has been found to be required for IKK activation by this protein. This protein also interacts with the transforming growth factor (TGF) beta receptor complex and is required for Smad-independent activation of the JNK and p38 kinases. This protein has an amino terminal RING domain which is followed by four zinc-finger motifs, a central coiled-coil region and a highly conserved carboxyl terminal domain, known as the TRAF-C domain. Two alternatively spliced transcript variants, encoding an identical protein, have been reported. [provided by RefSeq, Feb 2012] (NCBI Entrez Gene Database, 7189)
Link: https://ncbi.nlm.nih.gov/gene/7189
Set type: gene perturbation
Association: gene-gene associations by differential expression of gene A following perturbation of gene B
Measurement: gene expression by L1000 assay

Increased expression (250):
TIMM22, KRT14, IFI27, MT1X, DEFB1, TM9SF3, ANXA1, G0S2, KRT5, TACSTD2, CDH3, STEAP1, SERPINB2, NRIP3, LGALS3BP, CYP1B1, SAT1, MYO1C, NEFH, IFI16, KRT15, SRPX, SLPI, UBE2L6, MMP7,
TRIM22, GABRP, RBM34, PRAME, IFI6, AREG, CRYBG1, IFIT3, LAMC2, MT1G, CHEK2, CXCL8, HSPA1A, KLK10, IGFBP6, ISG15, GLOD4, MT1F, SNHG32, CSTA, KRT17, CES1, GPRC5A, C1orf54, MAFB,
PLAUR, SLC1A1, TNFAIP3, THBS2, CFB, DKK1, KCNJ16, AQP3, SYNGR3, GLUD1, MT1HL1, ZMAT3, KDSR, VNN1, CRIP1, IFIT1, ALDH1A3, MT1H, DRC9, GSTP1, ARMCX6, NXT2, S100A7, ECM1, IL1B,
PTHLH, FLRT3, VTCN1, CPM, KRT6A, LBH, SSR4, SERPINA3, SPRR3, RPS27L, MT1E, PLAAT3, OXTR, SP140L, MAP4K4, INPP4B, PITX3, ZIC1, LTF, EIF5A, NPC2, OAS2, TRIM29, RAB13, TIMP1,
RCAN1, CYP1A1, ACTA2, FXYD3, EIF5B, H2AC6, H2BC5, GPX7, CRYAB, LUM, MME, IGF2BP2, RND3, ARPC1B, TNFSF10, MMP1, SP110, PLAAT4, CCL20, MICB, RGS4, GABARAPL1, MYOF, BIK, SLC2A10,
IER3, TRIM8, SERPINH1, OSBPL9, TNFRSF10B, TSPAN31, NKX3-1, IL1RN, ELF5, CDH1, XPNPEP1, IFI30, RGS10, LGALS3, MT2A, IFIT5, CLEC11A, S100A10, ADM, DDB2, TSPAN3, GDF15, C9, NUPR1, ARHGEF6,
CDKN1A, MX1, ALCAM, COX5B, MAP1LC3B, BCAT1, H2AC25, LY96, MT1M, NEU1, RUNX1, CAV2, KMO, TRPM4, DNMBP, TFPI, PMAIP1, C1S, CRISPLD2, DNAJB1, OAS1, LRRC17, TXNIP, NT5E, TIMP4,
SLC4A4, ISG20, ATF3, ARPC3, PDCD4, TM4SF1, KRT18, SEMA5A, UTP11, SPRR2B, SCPEP1, KRT6B, HOXC10, DIRAS3, LAMB3, POSTN, LY6E, ADPRM, PPM1H, ERGIC2, SP100, TCN1, RBKS, ERP44, SERINC3,
RELB, MSMB, CYP4B1, TNFAIP6, SIGLEC15, PLSCR1, TBC1D9, DDIT3, PLSCR3, IRS1, GSTK1, MVP, ARHGAP6, FOXD1, KRT16, YAF2, CRK, ADIRF, GRN, TAF10, TUFT1, S100A11, ELF3, ATP6AP1, ANXA10,
TRIM38, SLC18A1, MAGEA3, EFNA1, COL1A1, KRT13, CTBS, NEFM, ARMCX3, NAV3, KYNU, BTG1, PARP12, CITED1, DIO1, MKNK2, WBP1L, IFI35, CYP27B1, NGRN, CDC37L1, HECA, RRAS2, F8, RARRES1

Decreased expression (249):
DNMT3A, EPHB2, MAP7, LGR5, CD200, CPE, FRZB, TOX3, CLC, UGT2B17, LIMCH1, MBD1, MUC2, LGR4, BTBD3, CLCA1, CCNB1, PMP22, DACH1, ENPP2, IFRD2, SDC2, PRDX2, AKR7A2, NFATC3,
COL4A5, SPINK4, RXRA, FGL2, SCGB1D2, GNAO1, INSM1, RNASE1, SNX7, GLS, ZBTB20, SEPTIN10, CCND2, COL4A6, SPRY1, ITGA6, ZFP36L1, PGAM1, AURKB, PAX6, PTK2, IMPA2, PON3, PRG2, REG3A,
ATP8A1, DAPK1, RHOBTB3, CPA3, TYMS, ZDHHC6, AKR7A3, LMO3, TGFBI, CAMP, DKFZP586I1420, CD40, DEFA5, CHKB, SLIT2, FCGBP, CHN1, TIMP3, IL17RB, FASN, RAPSN, FCER2, TNFRSF17, IPO9, CBX1,
WSB1, DNAJA3, SLC39A8, ARID1A, FABP1, RAP2A, AFP, CDH11, FZD5, EPHX2, INSIG1, CEACAM5, TNIK, DEFA6, CA9, NR2F1, PHACTR2, SRSF1, HNRNPA3, SAMSN1, SLC37A4, SLC6A8, RPS6KA5, TCF4, VCAM1,
KLHDC3, SLC38A1, DLK1, AGAP1, KRT81, EPHB6, FOXG1, GPC3, MFAP2, ACTN4, COL21A1, CALD1, TRAF5, TENT4A, CDC42EP3, ELN, CAPN15, AUTS2, NUAK1, KRT20, CRISP3, TBL1X, ZMIZ1, CDKN2C, HLA-DPA1,
KPNA2, MYO1D, CDC20, CA2, TPSAB1, HPCAL1, TFF3, PBX1, INPP5A, CDC42BPB, RHOB, MAF, CRLF1, TIA1, H2AX, RARRES2, ACTN1, FBN2, SLC26A3, PCSK1, JCHAIN, CADM1, ADARB1, MYO5C, EGLN3,
PCP4, IL2RB, ELANE, PRUNE2, MPO, DCK, MFHAS1, DSE, SMAD7, LSS, PAFAH1B1, CEP350, ARNT2, DDAH1, ENO1, CDHR1, MLXIP, ST18, BPI, SNCAIP, EPB41L3, CEACAM8, PFKL, HNRNPH3, FANCL,
SNX5, CXCL9, ADCY2, NFASC, FOXM1, MAN2A1, GREM1, CACNA2D2, ZG16, HMGB2, SPRY2, AHCYL1, FBN1, PGLYRP1, LAPTM4B, DYNLL1, PLXNC1, FPR3, MDFIC, CAMK1D, COLEC12, MGAT4B, COL4A3, EIF3B, L1TD1,
PLAGL1, NFE2L3, ENC1, FOXF1, SUZ12, ELP1, UTP18, KIF1B, SON, PRKDC, TRPA1, COMP, PIP5K1B, CENPF, ATXN7, H2AZ1, DGKZ, MCF2L, OLFM4, SELENBP1, CD34, PDGFD, NELL2, DEFA4, MECOM,
CHGB, ZNF331, RAD21, ARHGDIA, CENPM, SPON1, PI4KA, REG1A, ASPM, POLG2, AHDC1, FGFR1, CRKL, SMARCA1, CST7, NAV2, ASXL2, CEACAM6, SUB1, ACTL6A, QKI, FARP1, SCAF4, SEMA6A
